Organism: Homo sapiens
Source: Harmonizome dataset LINCS L1000 CMAP Signatures of Differentially Expressed Genes for Small Molecules
Set type: small molecule perturbation
Association: gene-small molecule associations by differential expression of gene following small molecule perturbation
Measurement: gene expression by L1000 assay

Increased expression (28):
- IQGAP1 (IQ motif containing GTPase activating protein 1)
- ACACB (acetyl-CoA carboxylase beta)
- CCL5 (C-C motif chemokine ligand 5)
- GATA3 (GATA binding protein 3)
- PDCD4 (programmed cell death 4)
- MECOM (MDS1 and EVI1 complex locus)
- MAST4 (microtubule associated serine/threonine kinase family member 4)
- BCHE (butyrylcholinesterase)
- BTG1 (BTG anti-proliferation factor 1)
- SPARC (secreted protein acidic and cysteine rich)
- PLAU (plasminogen activator, urokinase)
- PTX3 (pentraxin 3)
- LGALS1 (galectin 1)
- RND3 (Rho family GTPase 3)
- IFITM1 (interferon induced transmembrane protein 1)
- LGMN (legumain)
- 1060P11.3
- CDK14 (cyclin dependent kinase 14)
- TUBA1A (tubulin alpha 1a)
- SFRP1 (secreted frizzled related protein 1)
- SRPX (sushi repeat containing protein X-linked)
- CD9 (CD9 molecule)
- DUSP4 (dual specificity phosphatase 4)
- KLHL24 (kelch like family member 24)
- BECN1 (beclin 1)
- FAM171A1 (family with sequence similarity 171 member A1)
- AUTS2 (activator of transcription and developmental regulator AUTS2)
- TFF1 (trefoil factor 1)

Decreased expression (30):
- AQP1 (aquaporin 1 (Colton blood group))
- ATP6V1D (ATPase H+ transporting V1 subunit D)
- CCNE2 (cyclin E2)
- CYP4B1 (cytochrome P450 family 4 subfamily B member 1)
- DHCR24 (24-dehydrocholesterol reductase)
- DNAJC6 (DnaJ heat shock protein family (Hsp40) member C6)
- EEF1A2 (eukaryotic translation elongation factor 1 alpha 2)
- EREG (epiregulin)
- FCER1A (Fc epsilon receptor Ia)
- H1-2 (H1.2 linker histone, cluster member)
- HBB (hemoglobin subunit beta)
- IGFBP4 (insulin like growth factor binding protein 4)
- IGKC (immunoglobulin kappa constant)
- IGKV1-5 (immunoglobulin kappa variable 1-5)
- IGKV4-1 (immunoglobulin kappa variable 4-1)
- LYZ (lysozyme)
- MSMB (microseminoprotein beta)
- NEFH (neurofilament heavy chain)
- NEFM (neurofilament medium chain)
- NKX3-1 (NK3 homeobox 1)
- NPR3 (natriuretic peptide receptor 3)
- RPIA (ribose 5-phosphate isomerase A)
- S100A9 (S100 calcium binding protein A9)
- S100P (S100 calcium binding protein P)
- SCAND1 (SCAN domain containing 1)
- SLC1A1 (solute carrier family 1 member 1)
- SLC47A1 (solute carrier family 47 member 1)
- SNAP25 (synaptosome associated protein 25)
- STMN2 (stathmin 2)
- TFRC (transferrin receptor)

Set: BRD-K40175214_torin-1_SKBR3_3_h_0.04_um
